Organism: Mus musculus
Source: Enrichr library Drug Perturbations from GEO
Set type: genes differentially expressed after treatment with a drug or compound
Resource: http://www.ncbi.nlm.nih.gov/geo/

Up-regulated or higher (280):
1200016E24RIK, 2010003K11Rik, 3000002C10Rik, 3930401B19Rik, A130040M12Rik, Aass, Abcb11, Abcg5, Acaa2, Acadm, Acat3, Acox2, Acp5, Actg1, Adgre1, Adk, Agxt, Ahcy, Ahsg, AI195470, Akr1c14, Aldh1b1, Aldh1l1, Aldh4a1, Aldh6a1,
Aldob, Amacr, Ambp, Amdhd1, Angptl3, Apoa4, Apoa5, Apob, Apoc1, Apoc2, Apoc4, Aqp1, Arg1, Asgr1, Asl, Aspdh, Ass1, Tat, Atf5, Atp5f1b, Atp5pd, B2m, BC094435, Bckdha, Bhmt,
Bhmt2, C1qc, C1ra, C8g, C9, Cat, Cbs, Cd74, Cdo1, Ces2a, Cfd, Chpt1, Clpx, Clu, Commd3, Cps1, Scp2, Cth, Cyp26a1, Cyp27a1, Cyp2c23, Cyp2c29, Cyp2c37, Cyp2c68, Cyp2c70,
Cyp2d10, Cyp4f15, Cyp7a1, Dbi, Dbt, Ddc, Ddit4, Ddt, Degs1, Dynll2, E430024C06RIK, Eci2, Eef1a1, Eef2, Ei24, Eif1, Eif3f, Eif4a1, Elovl3, Errfi1, Ethe1, Etnk2, Etnppl, Fabp1, Fau,
Fgg, Fmo5, Fth1, Ftl2-ps, Gapdh, Gcdh, Gchfr, Gdf15, Gjb1, Gldc, Glo1, Gls2, Gm10268, Gm10709, Gm14288, GM19491, GM20253, Gm3579, Gm9790, Gnmt, Got1, Gpt2, Gsta1, Gsta2, Gstk1,
Gstm3, Gstm4, Gstp1, Gstt3, Gstz1, H2-Eb1, H2-K1, H2-L, H2-Q10, Haao, Hagh, Hal, Hamp, Hamp2, Hao1, Herpud1, Hibadh, Hsd17b10, Hsd17b12, Hsd17b2, Hsd17b6, Hsp90b1, Hspa5, Hspa8, Ifitm2,
Igfbp1, Igfbp2, Inhca, Insig2, Itih2, Jtb, Keg1, Khk, Klf15, Krt8, Ldha, Leap2, LOC630855, Lpin1, Lpin2, Lyz2, Marco, Mfsd2a, Mia2, Mrpl2, Mrps33, Mug3-ps, Mup3, Mup5, Ndrg2,
Ndufs2, Ndufs8, Nlrp12, Nnmt, Nop10, Oat, Oaz1, Otc, Pah, Paics, Pbld2, Pcbp1, Pck1, Pdia3, Pecr, Pgrmc1, Phyh, Pigr, Pipox, Pnpla7, Ppa1, Prdx1, Prdx5, Psmb4, Pxmp2,
Pzp2, Rab1b, Rdh5, Rdh7, Reep6, Rida, Zfp36, Rpl10a, Rpl13a, Rpl17, Rpl17-ps10, Rpl21, Rpl22l1, Rpl32, Rpl34, Rpl36, Rpl38, Rplp0, Rps10, Rps11, Rps24, Rps27a, Rps27l, Rps5, Rps6-ps2,
Rsrp1, S100a11, Saa4, Sds, Scd1, Sdhb, Selenbp1, Selenop, Serpina1a, Serpina1b, Serpina3k, Serpina3m, Serpind1, Serpinf2, Sgk2, Sh3bgrl, Slc10a1, Slc25a22, Slc29a1, Slc37a4, Slc38a3, Slc38a4, Slc6a13, Slc7a2, Smpdl3a,
Snrpd2, Snx2, Sqstm1, Srsf5, Stard10, Sucnr1, Sult1a1, Sult1d1, Taf9-ps, Tcl1b3, Tdo2, Tfpi2, Tlcd2, Tm4sf4, Tmbim6, Tmco1, Tpi1, Trp53inp1, Ttr, Ubb-ps, Ubc, Ugt2b1, Ugt2b36, Uox, Upb1,
Upp2, Uqcr11, Vsig4, Vtn, Wfdc17

Down-regulated or lower (318):
Cyp2d26, Rplp2, Dmgdh, Uqcrfs1, Ephx1, Mt2, Aldh9a1, Pon1, Hspb1, Ifitm3, Col3a1, Nrep, Abhd14b, Atp5mc3, Ehhadh, Mpeg1, Calr, Plin2, C4b, Angptl8, C2, Apcs, Fh1, Hacd3, Rpl8,
Cfi, 9030619P08Rik, G0s2, Fdps, Gng5, Krt18, Picalm, Ugt1a10, Fgl1, Trf, Akr1a1, Ndufa1, Pnpo, Mt1, Gm5805, MARC2, Ttpa, Sult2a8, Crp, Oaf, Igf1, Ephx2, Gm4076, Aldh3a2, Rps4x,
Phlda1, Orm2, Apon, Pmpcb, Dnajb9, Ypel3, Atp6v0c, Akr1c12, Iigp1, Syap1, LOC100503721, Lrg1, Serpina3n, B230114P17Rik, Creg1, Arl6ip1, Gstm1, Slco1b2, Rpl36a, Gpam, Lpcat3, Cyp4a10, Slc25a5, Paqr9, Chchd10,
Rpl9, Hpn, Saraf, Id2, Nherf1, Lect2, Ero1a, Acaa1b, Snap47, Rgn, Nudt7, Apoa2, Rnase4, Pex11a, Glrx5, Lgals3bp, Acadl, Zfp36l1, Sec61g, Chchd2, Ebpl, Dap, Azgp1, Cxcl12, C8b,
Gabarapl1, Tmem150a, Cyp2f2, Hsd3b7, Akr1c6, Dio1, Rnf125, Cd302, Cyp7b1, Itih4, Serpina6, Ces1c, Slc27a5, Cebpa, Pebp1, Sar1b, Gc, Cyp4a12a, Serpina10, Hsd3b3, Iqgap2, Fasn, Nme2, Acsl5, Idh1,
Fabp5, Hspd1, Ces2c, Plpp3, Ms4a4d, Mtarc1, Bkgd, Adi1, Acsl1, Saa2, Mup7, Retsat, Egr1, Hsp90ab1, Ndufv3, LOC100503055, Polr2l, Pdcd5, Glyat, Apoc3, Pank1, Cox7a2, Hsp90aa1, Ptma, Skp1,
Adh5, C1s1, Erdr1x, Cmpk1, Nucb1, Aldh1a1, Plcxd2, Apol9b, Osgin1, Lamp1, Gm10335, Cish, Ugt2b34, Hspa1b, Rbp4, Abcc2, Cyp2d9, Slc22a1, Ssr3, H2bc13, Suclg1, Nckap1, C4bp, Tuba1b, Bhlhe40,
Dusp1, Ndufa2, Neat1, Ctsz, Lamp2, Abhd4, Snx3, Shisa5, Tst, Ppa2, Glul, Tkt, Etfb, Pxdc1, Bccip, Me1, Ugt2b5, Acat1, Selenow, Creb3l3, Cox6a1, C3, C730036E19Rik, Prg4, Oplah,
Psmb7, Acadvl, Orm1, Lcn2, Gstt1, Uqcrb, H2bc4, Cd59a, Mup10, GM3601, Cdhr5, Ces3b, Cideb, Pex7, Ugt3a2, Aqp8, Ifi27, Alb, Acly, Rpl7a, Ugdh, Iscu, Pygl, Kxd1, Ap3s1,
Cyp2e1, Vkorc1, Pdhb, F5, Sord, Lgals1, Mbl2, Nit2, P4hb, Hadh, Hax1, Nadk, Dad1, Gpx4, Anapc13, Ndufs5, Atp5mk, Kng1, Nsfl1c, Psma3, Arrdc3, Tvp23b, Hmgcs1, Abcd3, Aldh1a7,
Acad11, Rnh1, Hmgn2-ps1, Hp, Serpina12, Cox6b1, Pde3b, Saa1, Grina, Masp2, Hrg, Enpep, BC031181, Mbl1, Tmt1b, Cidea, Serpina4-ps1, Plg, Rps26, Tkfc, Itih3, Blvrb, Inmt, Rarres1, Tomm6,
Pnp, Pttg1, Atp5f1c, Kyat3, Igtp, Zfand6, Maob, Cfhr1, Acsm1, Mid1ip1, Hsd17b4, Cd1d1, Txn1, Gnb2, Slc25a30, Slc25a1, Fam120a, Foxa2, Slc25a39, Hacl1, Ak2, Elovl5, H1f2, Id3, Fn1,
Rps16-ps2, Cyp2c38, Acox1, Xbp1, Rps17, Abcb4, Mpc1, Bnip3, Fdx1, Thrsp, Bgn, Apom, AW112010, Spp1, Cyp2c50, Rpl39-ps1, Comt, Hmgcs2

Set: quercetin DB04216 mouse GSE38141 sample 3435
Study: GSE38141
